Organism: Homo sapiens
Source: Harmonizome dataset CMAP Signatures of Differentially Expressed Genes for Small Molecules
Set type: small molecule perturbation
Association: gene-small molecule associations by differential expression of gene following small molecule perturbation
Measurement: gene expression by microarray

Increased expression (97):
KLHL24, RNMT, PLLP, SORT1, WDR48, PBXIP1, RIOK3, ZBTB6, SSPN, SP100, NUDT18, CYP2C9, FCF1, APOBEC3B, ZMYND8, IFI6, MSMB, APC, PXN, MBNL2, RB1CC1, MAFF, COPZ2, SLC35D1, SLC24A1,
PLA2R1, MAP2K5, RBBP9, CDK19, ZNF862, PARD6B, BRF1, DEPTOR, WSB1, ZBTB25, LEPR, LRRC20, CEP295, BLNK, ZNF226, AMPD1, BNIP3L, TMEM254, WWTR1, POLL, OR2B6, ATXN3, CCPG1, RPS6KA5, CCNG2,
HMOX1, MCOLN1, DUSP4, NT5E, RAB3B, AHNAK2, PCDHA5, CTH, CARF, SRCAP, CAPN9, PIP5K1A, RECQL5, TBC1D22A, THNSL1, ASPH, TXNIP, RTN2, SMG7, HMGN5, LUZP4, SPTLC3, GSPT1, ING4, SLC12A6,
MADCAM1, APBB2, NR4A2, DIXDC1, FLJ21369, KLHL22, MC1R, PLCD1, RLN1, SLC9A8, RBFOX1, TTC33, ZNF362, LAMP1, DNMT3A, ZNF783, HLCS, NEAT1, ATP6V0A4, OTULINL, EZH1, SMIM14

Decreased expression (99):
- YRDC (yrdC N6-threonylcarbamoyltransferase domain containing)
- OPA3 (outer mitochondrial membrane lipid metabolism regulator OPA3)
- SLCO4A1 (solute carrier organic anion transporter family member 4A1)
- MRPL41 (mitochondrial ribosomal protein L41)
- SOX9 (SRY-box transcription factor 9)
- SSBP3 (single stranded DNA binding protein 3)
- DHDDS (dehydrodolichyl diphosphate synthase subunit)
- PIK3R2 (phosphoinositide-3-kinase regulatory subunit 2)
- ENO2 (enolase 2)
- IL4R (interleukin 4 receptor)
- CLCN2 (chloride voltage-gated channel 2)
- MMP3 (matrix metallopeptidase 3)
- MPP3 (MAGUK p55 scaffold protein 3)
- HOXA4 (homeobox A4)
- TMEM121 (transmembrane protein 121)
- CCDC86 (coiled-coil domain containing 86)
- RAD54L2 (RAD54 like 2)
- KRI1 (KRI1 homolog)
- KCNN4 (potassium calcium-activated channel subfamily N member 4)
- TARS1 (threonyl-tRNA synthetase 1)
- GFOD1 (Gfo/Idh/MocA-like oxidoreductase domain containing 1)
- TPCN1 (two pore segment channel 1)
- PGBD5 (piggyBac transposable element derived 5)
- LARP6 (La ribonucleoprotein 6, translational regulator)
- GSTT4 (glutathione S-transferase theta 4)
- B3GNT3 (UDP-GlcNAc:betaGal beta-1,3-N-acetylglucosaminyltransferase 3)
- TRMT2A (tRNA methyltransferase 2A)
- MTCL1 (microtubule crosslinking factor 1)
- EXD3 (exonuclease 3'-5' domain containing 3)
- NOL6 (nucleolar protein 6)
- COX6A2 (cytochrome c oxidase subunit 6A2)
- TMEM212 (transmembrane protein 212)
- RFTN1 (raftlin, lipid raft linker 1)
- ATP8B2 (ATPase phospholipid transporting 8B2)
- DDX31 (DEAD-box helicase 31)
- TRPM4 (transient receptor potential cation channel subfamily M member 4)
- SMR3A (submaxillary gland androgen regulated protein 3A)
- FBXL6 (F-box and leucine rich repeat protein 6)
- FAAP100 (FA core complex associated protein 100)
- MICAL1 (microtubule associated monooxygenase, calponin and LIM domain containing 1)
- GPR27 (G protein-coupled receptor 27)
- CORO1A (coronin 1A)
- CRLF1 (cytokine receptor like factor 1)
- POM121 (POM121 transmembrane nucleoporin)
- POPDC3 (popeye domain cAMP effector 3)
- POLH (DNA polymerase eta)
- RNF43 (ring finger protein 43)
- TMEM120B (transmembrane protein 120B)
- PIM2 (Pim-2 proto-oncogene, serine/threonine kinase)
- CIC (capicua transcriptional repressor)
- ERN2 (endoplasmic reticulum to nucleus signaling 2)
- NRSN2 (neurensin 2)
- MAST3 (microtubule associated serine/threonine kinase 3)
- FAM53B (family with sequence similarity 53 member B)
- DGAT1 (diacylglycerol O-acyltransferase 1)
- IFIT1 (interferon induced protein with tetratricopeptide repeats 1)
- CHAC1 (ChaC glutathione specific gamma-glutamylcyclotransferase 1)
- IL22 (interleukin 22)
- BAHCC1 (BAH domain and coiled-coil containing 1)
- RGS2 (regulator of G protein signaling 2)
- P2RY6 (pyrimidinergic receptor P2Y6)
- FAABTP (fatty acid amide binding transmembrane protein)
- CDK3 (cyclin dependent kinase 3)
- SETBP1 (SET binding protein 1)
- RFPL1S (RFPL1 antisense RNA 1)
- UQCC1 (ubiquinol-cytochrome c reductase complex assembly factor 1)
- LIME1 (Lck interacting transmembrane adaptor 1)
- ZNF639 (zinc finger protein 639)
- LAMP3 (lysosome associated membrane protein 3)
- PPP2R3B (protein phosphatase 2 regulatory subunit B''beta)
- LOC100286895 (cell division cycle 27 homolog pseudogene)
- RGS16 (regulator of G protein signaling 16)
- STRN (striatin)
- KCNF1 (potassium voltage-gated channel modifier subfamily F member 1)
- OVGP1 (oviductal glycoprotein 1)
- LZTR1 (leucine zipper like post translational regulator 1)
- ARHGAP45 (Rho GTPase activating protein 45)
- RAPGEFL1 (Rap guanine nucleotide exchange factor like 1)
- GABRB2 (gamma-aminobutyric acid type A receptor subunit beta2)
- TCTN2 (tectonic family member 2)
- INPP1 (inositol polyphosphate-1-phosphatase)
- SECTM1 (secreted and transmembrane 1)
- PNP (purine nucleoside phosphorylase)
- WDR62 (WD repeat domain 62)
- ZNF41 (zinc finger protein 41)
- STAG3L1 (STAG3 cohesin complex component like 1 (pseudogene))
- RAI14 (retinoic acid induced 14)
- KREMEN2 (kringle containing transmembrane protein 2)
- CLCN6 (Cl-/H+ antiporter 6)
- CLDN15 (claudin 15)
- VPS11 (VPS11 core subunit of CORVET and HOPS complexes)
- WFDC2 (WAP four-disulfide core domain 2)
- TICAM1 (TIR domain containing adaptor molecule 1)
- CPTP (ceramide-1-phosphate transfer protein)
- CDC25A (cell division cycle 25A)
- ARPC5L (actin related protein 2/3 complex subunit 5 like)
- ZNF428 (zinc finger protein 428)
- GCNT2 (glucosaminyl (N-acetyl) transferase 2 (I blood group))
- BMP4 (bone morphogenetic protein 4)

Gene set: sirolimus-5239
